CPC014 ASC 24H-s1118-10.0
Homo sapiens, Enrichr library LINCS L1000 Chem Pert

Set type: genes differentially expressed after treatment with a drug or compound
Resource: https://clue.io/

Up-regulated or higher (55):
RB1, GADD45B, ASH1L, INPP4A, BCR, GUF1, STUB1, MTMR7, EIF4E, PSMB5, NSUN6, ACTL7A, ARHGAP22, CDKN2D, CDH3, SIRT3, IFT74, DHRS7, AKIRIN2-AS1, ASGR2, HTR5A, FAIM, AKT1, CFAP298, CLDN7,
NOX4, ATXN10, CETN1, MPZL1, DPP4, GHR, NCR3, EMC7, AKR1A1, NENF, DUSP10, APOC4, EIF4EBP1, CD93, H2BC21, CPNE6, CEP85, EPS8L2, RAMP2, ANKRD49, PLCE1, ICA1, BRCA2, CCL25, FCHO1,
KLHL21, MAP2K2, NBR1, ZC3H7B, CORO1A

Down-regulated or lower (99):
MAPK13, CXCR3, HAVCR1, C14orf93, GAS8-AS1, NPRL3, APRT, AHCYL2, GNG5, ATP2B2, C6orf47, CAPNS1, CD27, HNRNPL, AMACR, ELAVL4, CD4, FOXA2, DEFB1, CSTF1, ANK1, CLCNKB, SHTN1, IL1A, PMP22,
ADGRB3, DTNA, ITGA5, P2RY13, SBSPON, ZNHIT2, AFF1, ADGRE5, DKFZP547G183, ZNF783, CD8B, EPAS1, ZNF862, NPBWR2, CLEC7A, MFSD1, MAPK9, ANKRD12, EIF5B, ATP7A, FNDC3A, AADAC, ATOSB, PREPL, CDH11,
NPY4R, NRSN2, HBB, ASPN, CASKIN2, CHIC2, PYGL, DIAPH1, BHLHE40, PDZK1, CD40, CEP135, CD7, PCMT1, PRKACA, ARPP19, CCDC81, CLN3, NCK2, MOG, CAMK2A, ARHGAP33, BTBD3, ASCL1, RETREG2,
CD81, AP3S2, ATP9A, IGFBP3, LDAH, ADAM3A, PIGF, IGSF9B, SGCB, CCL18, FAT4, EPS8, GFAP, ALOX5, EP300, UTP25, ZMYM6, ITGA6, EIF5A, EAF2, CCR1, CNOT6, ABCB6, NRTN
